Organism: Homo sapiens
Source: Harmonizome dataset LINCS L1000 CMAP Signatures of Differentially Expressed Genes for Small Molecules
Set type: small molecule perturbation
Association: gene-small molecule associations by differential expression of gene following small molecule perturbation
Measurement: gene expression by L1000 assay

Increased expression (77):
MAP1B, TSPAN4, PIP, APOE, HSD17B11, DUSP6, PLPP2, THBS2, BGN, F5, INPP1, MAFF, CD59, ABHD2, ABCC3, CLEC2B, TSPAN8, PLA1A, ZBTB16, FUT8, TBC1D4, LY6E, MARCKS, DAB2, NOS3,
TM4SF1, SOX9, MVP, SQSTM1, F12, AGTR1, PDZK1IP1, DEPP1, MYO6, CST1, LRP10, TLR4, RGS5, 1060P11.3, GLRX, LIMA1, SRPX, GIMAP4, APOD, SEC14L1, GABRP, ERBB3, TFPI, ASPN, MMP7,
SRGN, ITGA2B, HSPG2, DHRS3, VNN1, ARHGAP29, TCN1, ABHD4, ANK3, TNFSF10, TMC5, BHLHE41, ITPRID2, RCN1, CD55, ANXA10, SULT1A1, MTA1, FOXO4, ITGA6, FHL2, FABP4, LCN2, CDKN1C, NT5E,
CD9, ITGB5

Decreased expression (63):
ACKR3, ADIRF, ASPM, BIRC5, CCNA2, CCNB2, CDC20, CDC25A, CDKN2C, CENPA, CENPF, CENPU, CIT, CLIC3, CLU, CSRP2, DNAJC9, ESPL1, F3, FEN1, FOLR1, GINS2, GPM6B, H2AX, H2AZ2,
H2BC8, HILPDA, HMGB2, HMGCS1, ID3, IDI1, IGL, IL1R1, KIF20A, MAD2L1, MAL, MELK, NEK2, NR1H2, NREP, P3H2, PBK, PCP4, PENK, PGAM1, PLK1, PPP1R3C, PRC1, PRDX2, PTTG1,
RRM2, SERPINB2, SERPINF1, SERPINI1, SFN, SMC4, SQLE, STMN1, TK1, TOP2A, TPX2, TRIP13, UBE2C

Gene list: BRD-K29415052_NVP-BGT226_HEPG2_24_h_0.04_um
